Organism: Homo sapiens
Source: Harmonizome dataset Carcinogenome Chemical Perturbation Carcinogenicity Signatures
Set type: small molecule perturbation
Association: gene-small molecule perturbation associations by differential expression of gene following small molecule perturbation
Measurement: gene expression by L1000 assay

Increased expression (8):
MCOLN1, CHMP6, AKT1, METRN, MAP2K5, CYREN, CEBPD, CHAF1B

Decreased expression (5):
- HEATR1 (HEAT repeat containing 1)
- MT1X (metallothionein 1X)
- PDLIM1 (PDZ and LIM domain 1)
- CDC42SE1 (CDC42 small effector 1)
- PLIN2 (perilipin 2)

Set: CRCGN015_HEPG2_48H:P17
amsonic acid 33.52 um perturbation at 48 h in HEPG2 (Carcinogenome)
